Organism: Homo sapiens
Source: Enrichr library L1000 Kinase and GPCR Perturbations
Set type: genes differentially expressed after knockdown, knockout, mutation or overexpression of the named gene
Resource: https://clue.io/

Up-regulated or higher (300):
A4GNT, AANAT, ABCB9, ACOX1, ACTL7A, ACTL7B, ADGRA2, AGFG2, AGO1, AGPAT3, AIMP2, AKAP8, ALOX15, ALX3, AP5S1, ARFGAP2, ARID3A, ASCL1, ASCL3, ASMTL-AS1, ATF5, ATF6, ATP1B2, AURKAIP1, AURKC,
AVPR1A, AVPR1B, BBS9, BCL2L10, BIRC7, BMP10, BTG2, BTRC, C10orf88, CADM3, CCIN, CD209, CD40, CDH3, CDH4, CDK16, CDK5R1, CDKL5, CEBPE, CELF3, CEP164, CFDP1, CGA, CHMP3, CHRM4,
CLCN1, CNOT3, CNOT4, COG2, CROCCP3, CSNK1G1, CYP27A1, CYP2J2, DCAF4, DCC, DDX28, DHX34, DISC1, DLGAP4, DMC1, DNAJA4, DNAJB2, DNAJC4, DOCK2, DOCK6, DPH5, DUSP22, DUSP9, EGR4, EIF3E,
EIF4A1, EML1, ENOPH1, EPCIP, EPN2, EXOG, EXTL3, FAM215A, FAS, FBL, FHIP2B, FMNL1, FUT7, GART, GAS8-AS1, GBF1, GBX1, GDF15, GFUS, GJA3, GLI2, GNAT1, GPR137, GPRC5D, GTF3C2,
HAP1, HCG4B, HCN2, HERC1, HGC6.3, HIGD2A, HINFP, HNRNPA3P1, HOXA5, HOXB8, HOXC5, HOXD1, HS6ST1, HTR1A, IFT38, IGKV1-5, IL19, IL1B, IL1RAPL1, IL1RAPL2, IL9R, IRF4, IRF5, ITPR2, JMJD4,
KATNBL1, KAZN, KCNA10, KCNA4, KCNC2, KCNJ3, KIAA0509, KIF25-AS1, KIR2DL4, KIR2DS4, KLHL22, KLHL35, KLHL7, KXD1, LAD1, LAMB4, LINC00837, LOC1720, LOC57399, LOXL3, LPIN1, LY6D, MAP2K7, MAPK4, MAPK7,
MAST1, MED12, MED31, MEX3C, MGAT5, MGC12488, MKRN7P, MMP14, MRPL57, MTNAP1, MUM1, MYO9A, NBPF10, NDST3, NECAP2, NEUROG3, NFKBIL1, NFRKB, NHLH2, NIN, NKAPD1, NLGN3, NME5, NMUR1, NPEPL1,
NR0B2, NR2E3, NR6A1, NVL, NXPH4, OCLM, OCM2, OR10H2, OR1E1, OR7C1, OSBPL7, OTUB1, OVOL1, OXLD1, P2RX2, PARN, PCDH12, PCDHA5, PCDHGA11, PCDHGB6, PDCD11, PDE1C, PDGFB, PDPR, PEX16,
PHLDA1, PIGL, PIK3IP1, PIPOX, PKD1, PLCB3, PLXNA2, PLXNB3, POGLUT1, POGZ, PPP1R9A, PPP2R2B, PREP, PRLR, PRM1, PRR5, PSG11, PTPRU, PUM3, QTGAL, RAB4B, RAB7A, RAI14, RANBP1, RAPGEF1,
RDH8, RGS12, RMND5B, RNF17, RO60, RPAIN, RPL13, RPL14, RPL23AP32, RPL27, RPL37, RPLP2, RPS6KB2, RRP12, RTL8A, RXRB, SART1, SDC2, SEC14L3, SERPINA10, SETD3, SFRP1, SIGLEC7, SIK2, SIPA1L3,
SIRPA, SIX5, SLC18A3, SLC4A5, SLC8A1, SNTG2, SOAT2, SOX9, SPAST, SPIN1, SPINK4, SSBP1, STN1, SUPT20H, SURF2, TAS2R16, TDRD12, TEF, TEX2, TF, TGIF2, THPO, TMEM143, TMEM74B, TMEM8B,
TNFRSF10D, TONSL, TRAPPC14, TRAPPC9, TRGV5, TRIM23, TRPC2, TSKS, TUSC2, TUT1, TYK2, USP22, VASP, VCX2, VHL, VPS11, WEE1, WSCD2, ZBTB17, ZC3H7B, ZNF224, ZNF324B, ZNF354A, ZNF440, ZNF79

Down-regulated or lower (300):
ABHD17B, ACOT9, ACP1, ADAM2, ADAM20, ADAM7, AIF1, ALDOAP2, ALG13, AMT, APPBP2, AR, ARFRP1, ARHGAP28, ARIH2, ASIC3, AUNIP, AZGP1P1, AZI2, B3GALT5, BACE1, BCAP29, BCO1, BIRC5, BLVRB,
BUB1, C5, C5AR2, CAMK2G, CAPN1, CAPN9, CAT, CBX2, CBX5, CCKBR, CCND3, CD28, CD4, CDC23, CDCA4, CDK5RAP2, CDKL2, CDT1, CEACAM8, CENPM, CENPN, CEP104, CEP97, CHD1L, CHD9,
CHMP4A, CLCC1, CLEC1B, CLSPN, CLUHP3, CNGB3, COBLL1, COL14A1, CREBL2, CRTAM, CTNNA2, CTNNA3, CTNNAL1, CTSL, CUL2, CYP2A7, CYRIB, DCAF15, DCLRE1B, DDX23, DDX3X, DHX15, DKK3, DLEU1, DNM2,
DOLK, DSCC1, DST, EEF1E1, EHBP1L1, EMC1, ERAP1, ERMAP, EXO1, FBXO5, FCN2, FEN1, FGF16, FGF7, FIRRM, FLOT1, FOXN1, FRMD4B, GABRB2, GAPVD1, GCHFR, GFPT2, GGCX, GHRH, GK,
GLB1L, GLCE, GNA11, GOLT1B, GPD2, GPN3, GPR18, GPR4, GRHPR, GRM8, HGSNAT, HROB, HS3ST1, HS3ST3B1, HSD11B2, HSD17B11, HTR5A, INSL4, INTS12, JMJD6, KAT7, KCND3, KDELR2, KIAA0513, KIF22,
KIR3DX1, KLHL1, KLHL4, LAMC2, LDHB, LINC03124, LMOD1, LOXL1, LRP10, LRRC14, LRRC15, LSG1, MAN1A2, MAP3K9, MAP4K5, MAP7D1, MASP1, MCM6, MEA1, MED14, MED17, METTL16, MFAP5, MORC3, MR1,
MRPL40, NAA16, NAA60, NAB1, NCAPG, NDUFA6, NDUFC2, NEMP1, NENF, NKX2-1, NOD1, NOVA1, NOX1, NUDT7, OSTM1, OTULINL, PAFAH2, PALS1, PARD6B, PARP2, PBOV1, PCK2, PDAP1, PDE6A, PDIA6,
PGRMC1, PHLPP2, PIGC, PIGK, PLAA, PLIN3, PLK4, PLLP, PLOD3, PNPO, POLA2, POLR3F, POU2F3, PPBPP2, PPP1R12A, PRDM5, PRKAG2, PRKRA, PRSS21, PSMC6, PTPN9, PURA, PXN, RAB30, RABIF,
RAD51, RCN1, RECQL5, RERE, RIF1, RIOK2, RNFT1, RNH1, RNPEPL1, RPA2, RPA4, RPL13P5, RTN4, S100A13, SAR1A, SCAMP2, SEC22A, SEC24D, SELENBP1, SEMA7A, SFMBT1, SIGLEC6, SIKE1, SIRPB1, SIRT5,
SLC14A2, SLC17A1, SLC1A6, SLC30A4, SLC9A6, SMAD5-AS1, SMPD1, SNRNP25, SNRPG, SOCS3, SORT1, SOSTDC1, SP140L, SPCS3, SPTLC1, SPX, STAU2, STEEP1, STK25, STX12, SUOX, TACR3, TAPT1, TARDBP, TBC1D10B,
TBC1D16, TBC1D29P, TCEA2, TCL1B, TES, THAP11, TIMELESS, TKT, TM9SF1, TMCO1, TMED5, TMEM222, TMEM254, TMEM50A, TMEM8B, TMX4, TNFRSF17, TNFSF8, TRAPPC13, TRD, TREM1, TREM2, TRMO, TSPAN1, TSPAN4,
TTC39A, UBA5, UBAP1, UBE2A, UBIAD1, UCP3, ULK4, UROD, USP13, USP15, USP9X, VAMP4, VDR, VPS33B, WASHC3, WDR44, XBP1, ZIC4, ZKSCAN7, ZNF142, ZNF180, ZNF35, ZNF410, ZNF428, ZNF639

Set: S1PR3 knockdown 96h A375
